# Tet2 Dysregulates Behavior Stromal GSE100071 1

Organism: Mus musculus
Source: Enrichr library RNAseq Automatic GEO Signatures Mouse
Set type: genes differentially expressed between conditions of a GEO RNA-seq study

Up-regulated or higher (249):
6820431F20Rik, Aak1, Abca2, Abca5, Abca8b, Abcd2, Aco1, Adam12, Adamts12, Adamtsl3, Adgrd1, AIM1, Ankrd11, Arhgap8, Arhgef28, Atp11b, Bbx, Bend6, Bhlhb9, Bltp1, Bod1l, Bpnt2, Btg3, C1galt1, C4b,
Cacna1c, Cand2, Cap2, Casp8ap2, Ccnc, Ccnl2, Ccnt1, Cd248, Cdk5rap2, Cend1, Cep295, Cfh, Chd6, Cip2a, Cmtm4, Col12a1, Col15a1, Col5a3, Cp, Cpxm1, Csf2rb, Cwc22, Cwc22rt1, Cwc22rt2, Cwc22rt4,
Cwc22rt5, Cwc22rt6, Cwc22rt7, Cyp1b1, Dact2, Ddx11, Dgkg, Dipk1b, Dlg2, Dnajc13, Dock8, Dpy19l4, Dst, Eif2s3y, Eif4a2, Elp1, Emid1, Emilin2, Enpp5, Entrep1, Epb41l3, Esm1, F13a1, Fbn2, Fbxo21,
Foxred2, Fsd1, Ftl1-ps1, Ftl2-ps, Fyco1, Gcnt1, Gm10052, Gm11478, Gm15899, Gm20458, Gm21769, Gm4202, Gm43064, Gm5254, Gm5909, Gm6394, Gm6645, Gm7645, Gm7658, Golm2, Gstm2, Hipk2, Hjurp, Hspa12b, Hspa5,
Hyou1, Ica1, Igdcc4, Igfbp4, Il17rd, Ildr2, Rif1, Itm2a, Jam2, Kank4, Kcnj2, Kcnk5, Kif13b, Kif15, Kif1a, Kirrel3, Kmt2a, Lamc1, Lhfpl2, Limk1, Lmbrd2, Lmtk3, Mab21l1, Man2a2, Marchf7,
Mdn1, Mgat3, Mme, Pfn2, mt-Co1, mt-Co2, mt-Nd1, mt-Nd2, mt-Nd4, mt-Nd4l, mt-Nd5, Mtss1, Myo7a, Myom1, Ncapd3, Ncbp1, Neil3, Nfya, Nlrx1, Nnmt, Nsd1, Nup133, Olfml2a, Pakap, Pamr1,
Pcdhgb4, Pcsk6, Pde8a, Pdlim4, Pds5b, Phc3, Plekha6, Plxnb1, Pnisr, Pop1, Ppm1m, Prex1, Prkag2, Prr16, Prxl2a, Ptar1, Rab11fip1, Rad54b, Rad54l2, Raet1d, Rarres2, Rasl12, Rbm5, Rbpj, Rbpj-ps3,
Rgs17, Rgs4, Rhbdl2, RP23-74O12.8, Rps11-ps5, Rps13, Rps18-ps5, Rps18-ps6, S1pr3, Safb2, Sardh, Scai, Scd1, Sema4d, Sesn3, Setdb1, Sfrp2, Sft2d2, Shisa2, Shprh, Slc25a15, Slc25a37, Slc26a7, Slc9a2, Slit2,
Slk, Smg5, Snx27, Son, Sox12, Spon2, Stard8, Stox2, Sycp1, Tacc1, Tap2, Tarbp1, Tbc1d2b, Tfcp2l1, Tfpi, Tgfbr1, Thbs2, Thsd4, Tlr1, Tlr4, Tmem176a, Tmem176b, Tmem245, Tmem64, Topors,
Trabd2b, Trim12a, Trim30d, Tsnax, U2surp, Ubr3, Usp45, Uty, Virma, Wnt5b, Xpo5, Yeats2, Zbed6, Zbtb20, Zbtb41, Zdhhc21, Zfp13, Zfp280d, Zfp445, Zfp709, Zfp871, Zfp950, Zfp971, Zgrf1

Down-regulated or lower (250):
2810047C21Rik1, A4galt, Actg1, Actn1, Adamts5, Adamtsl4, Adss1, Agmo, Ahnak2, Akr1c12, Akt1, Alcam, Alg1, Ankrd13b, Anks1b, Arl16, Atf5, Atp5f1d, Basp1, Bhlhe22, Bloc1s1, Brinp1, Bsg, Btg2, C2,
Calhm5, Camk2g, Carhsp1, Cd63, Cdhr1, Cdkn2b, Cemip, Cep170b, Cfap251, Prn, Cltb, Col20a1, Comp, Coq8b, Cplx2, Crabp2, Crip2, Ctnnd2, Ctsl, Cxcl12, Cxcl14, Dclk1, Ddit4, Dhrs7b, Dusp1,
Ecm1, Efr3b, Egln3, Eipr1, Eng, Ephb6, Evl, Fam162a, Fam171b, Fam241b, Fas, Fblim1, Fbxo7, Flrt2, Fos, Foxs1, Fshb, Fst, Fxyd5, Fyb1, Fzd2, Gabarap, Gabrb3, Gadd45a, Gapdh,
Gbp3, Ghr, Glo1, Gm12693, GM13225, GM20390, Gm20768, Gm2451, Gm8276, Grb10, Grem1, Gsc, Gspt2, H2-T22, H2-T23, Hes1, Hmgcll1, Hoxa10, Hoxa5, Hoxa9, Hoxc6, Hoxc9, Hpcal1, Hs6st2, Htatip2,
Ier3, Ifi27, Ifit1, Ifit3, Ifit3b, Igtp, Impdh2-ps, Inf2, Irf2bpl, Irgm1, Irgm2, Isg15, Kcnj15, Kcnn4, Kctd11, Klf13, Klf6, Klhl13, Klhl4, Klra1, Laptm4b, Lgals9, Lhx9, Litaf, Lmo1,
Lpin1, Lrig3, Lrrc8d, Lsp1, Ltc4s, Map2, Map6, Mgp, Mien1, Mif, Mindy1, Mlkl, Mgat2, Morc1, Mrpl23-ps1, Myl6, Neurl1a, Nfkbia, Nme2, Nos2, Npc2, Tec, Nt5c, Oasl2, Opn3,
P2ry10b, P4ha2, P4ha3, Pcdhac2, Pcdhga11, Pcdhga8, Pcdhgb8, Pfdn1, Pfkl, Pfn1, Plau, Pld3, Plscr3, Plxna2, Pmepa1, Prelid1, Prelp, Procr, Ptms, Ptp4a3, Rab34, Rab38, Rabac1, Rai2, Ramp3,
Rhob, RP24-77E13.4, Rpl23a, Rpl26, Rpl28, Rpl36al, Rpl36a, Rpl41, Rps12-ps4, Rps15, Rps18, Rps29, Rras, S100a10, Sdf2, Selenom, Selenow, Sema4f, Serpina3g, Serpina3h, Serpina3i, Serpinb1a, Serpinb2, Serpinb6b, Sgpp1, Sh3rf3,
Sipa1l1, Siva1, Skap2, Skint5, Slc16a7, Slc24a3, Slfn8, Smad7, Smim3, Snx31, Socs2, Socs3, Sp140, Spon1, Sptlc2, Stx8, Stxbp2, Styk1, Styxl2, Susd6, Syk, Synm, Syt13, Syt17, Sytl1,
Tagln2, Tcn2, Tfap2a, Tgm2, Tgtp1, Tlcd2, Tlcd3a, Tmem256, Tom1l1, Tpi1, Trappc1, Trappc6a, Trim34b, Tuba4a, Txndc17, Txnip, Uchl1, Usp18, Vat1, Vti1b, Wdr72, Zcchc24, Zfp534, Zpbp

Study: GSE100071
